Cobalt(II) Acetylacetonate-100 mg/kg in Corn Oil-Rat-Heart-3d
Rattus norvegicus, Enrichr library DrugMatrix

Set type: genes differentially expressed in rat or human cells and tissues after a compound
Resource: https://ntp.niehs.nih.gov/drugmatrix/

Up-regulated or higher (305):
Klf4, Akr1a1, Cox19, Coa5, Kmt5a, Calm2, Sh3bgr, Arhgap21, Pcsk7, Ifit3, Txnip, S100a9, Rnasek, Hmgn1, Sypl1, Zmat2, Cd53, Mavs, Pfkm, Vdac3, Sugp2, Gbe1, Sumo3, Egln3, Ppp1r3c,
Anapc5, Stat3, Mdh1, Cyp2c6, Plekhb2, Lsm5, Eif5, Hp, Ndufaf8, Ier2, Pgap6, Cisd3, Tsen34, Ndufb11, Tmcc2, Adprhl1, Mrfap1, Tmed9, HIST1H4B, Selenow, Prkag1, Clu, Cd74, Mtch2, Cryab,
Cox14, Echs1, Pgam1, Ccn2, Babam1, Rgs5, Arid2, Abcb6, Abhd18, Itgb1, Cox10, Slc2a4, Rasl10b, Vegfa, Degs1, Macrod1, Sult1e1, Per1, Slc38a2, Cep85, Mylk3, Cd63, Cipc, Got2, Gpc1,
Canx, Ppp1r15a, Egr2, Alas2, Fgf1, Bach1, Doc2g, Idh3g, Tmem126a, Bzw1, Pkig, Dsp, Casq2, Dlc1, Creg1, Atp5mc2, Tle5, Eef1g, Atp6ap2, Rcan2, Zfp36l1, Ccn1, Ube2b, Smpd1, Cox5a,
Clp1, Rtl8a, Jun, Phlda1, Cavin2, Bpgm, Serpina3c, Hspb6, Kansl2, Cisd1, Rnf114, Rnf10, Ackr3, Pacsin2, Terf2ip, Ppp1r14c, Rhoa, Isca1, Ldhal1, Mrpl16, Anp32e, Hdac5, Zfp36, Cdkn1a, Ctsd,
Tagln2, Fhl2, Tigar, Xirp1, Pole4, Hspa5, Cavin3, Abra, Osgin1, Rps20, Adam15, Enc1, Hmox1, Pmvk, C1qc, St3gal5, Alb, Gpsm1, Arl8b, Tppp3, Immt, Adamtsl4, Psmd11, Plekhf1, Itm2c,
Alox15, Btg2, Asb8, Tubb4b, Dnajb6, Rab11fip5, Nr0b2, Ccl2, Pdk1, Selenop, Sgcb, Acta2, Ankmy2, Adamts1, Ube2f, Stmp1, Bfar, Sod2, Kcna2, Sln, Ldha, Fech, Ybx3, Junb, Ciapin1,
Lum, Fermt2, LOC690109, Dpp7, Mlip, Ndufs2, Fhl1, Sik1, Tmem147, Lgalsl, Eif4g2, Pxmp2, Lsm14a, Nudt4, Mif, Apoa2, Mtx2, Pln, Dus1l, Hprt1, Acsl1, Bag3, Cfl1, Bzw2, Egr1,
Uqcc1, Mrps7, Hltf, Tpt1, Gstp1, Ucp2, Agl, Armcx3, Tmem65, Cxcl1, Apoc1, Park7, Tmod1, Sertad1, Atp5mc3, Rbpms, Tmed10, Trim72, Egln1, Pi16, Zdhhc4, Rufy1, Slc6a8, C1qbp, Lamtor2,
Bri3, Ubqln1, Ergic1, Igfbp6, Mdh2, Stx7, Atp6v1c1, Higd2a, Depp1, Dync1li2, Hibadh, Plk2, Hbs1l, Ccdc47, Fos, Babam2, Atp5f1c, Ppp2cb, Tprg1l, S100a16, Rhog, Pcbp1, Gc, Rhot1, Rgs2,
Clpx, Laptm4b, Rraga, Trim63, Rbm8a, Fxr2, Dusp5, Pdlim3, Gja1, Klf9, Brd2, Maf1, Atp5f1d, Dram2, Serf2, Atp1b1, Arl6ip5, Mrps30, Htra3, Clic4, Pitpnb, Swi5, Tmem134, Anp32a, Klc4,
Atf3, Tspan3, Inha, Srsf5, Pmpca, Cdc42ep3, Cox6a2, Prph, Lypla2, Sorbs2, Slc25a3, Atad1, Snw1, Nap1l4, Ckm, Sdhd, Irx4, Ppp2ca, Prickle1, C17h6orf62-ps1, Kat2b, Rrad, LOC685548, Manbal, Emc3,
Atp5po, Cebpd, Hspb7, Ubl3, Klf6

Down-regulated or lower (295):
Col6a1, Bckdhb, Rangrf, Dusp3, LOC100125365, Hand1, Gfm1, Col4a5, Acadm, Myl3, Sert1, Sar1b, Samm50, Ndufb8, Lix1l, Mrps31, Med1, Dnajc15, Trappc2, Chchd3, Ybx1, Rbis, Dennd5a, Mrpl18, Mrps25,
Dusp11, Ndufa10l1, Gpihbp1, Hadhb, Tmem50b, Pts, Tfrc, Stt3b, Dnpep, Kmt2b, Ibsp, Pcca, Tarbp2, Ppp1cb, Rbbp7, Vdac2, Man1c1, Srsf11, Mfge8, Apoo, Csde1, Atp5mf, Cox8b, Rpl12, Bpnt1,
Fahd2a, Vim, Wsb2, Ppif, Igfbp5, Arl2bp, Acaa2, Tmem38a, Nnt, Dstn, Smad5, Lmf2, Ubr5, Luc7l2, Cox7a2l, Fabp4, Tcf4, Retsat, Fabp2, Raly, Lmcd1, Ankrd10, Acox1, Rpl10, Vamp5,
Atp2b1, Acot13, Ccdc141, Tnfsf12, Pfdn5, Apoe, Plpp3, Rpl6, Chd4, Lage3, Tmem82, Gadd45gip1, Hectd1, Cacna2d1, Rpl23, Obscn, G0s2, Mrps23, Tpm1, Mgat3, Nlgn2, Tln2, Pnpla2, Mxd4, Alas1,
Podxl, Pdlim4, Ndufv2, RGD1564906, Acadvl, Chkb, Zcchc7, Tram1, Nsa2, Psmb7, Sptbn1, Fbln5, Lrpprc, Tpd52l1, Decr1, Pcmtd2, Cs, Chst10, Acta1, Psmd2, Mfn2, Oxr1, Scn7a, Myh11, Actr10,
Abcc1, Nptxr, Klhl41, Mpc1, Col6a3, Ppfibp1, Rps17, Hspa8, Glod5, Tie1, Tbca, Nomo1, Hrc, Ndrg4, Rps6, Rps10, Cpt1b, Cidea, Csrp3, Mrpl45, Ptp4a3, Ldb3, Ccng1, Coq3, Postn,
Ncoa1, Ak3, Btf3, Hmga2, Mrps5, Ephx2, Rps11, Gda, Rps8, Ltap1, Rhoc, Mybpc3, Zeb1, Pecr, Nid2, Eln, Timp2, Cox7b, Rpl32, Coq9, Sox18, Txn1, Uqcrc2, Dmac2, Notch1,
Son, Tln1, Kdelr2, Crat, Cycs, Tns1, Ugp2, Ldhb, Acyp1, Qki, Mtus1, Sdhb, Ankrd13c, Lrp6, Adora3, Popdc2, Me3, U2surp-ps1, Shank3, Wdr13, Plxnb1, Snn, Aqp7, Cmbl, Ddx6,
Sdcbp, Akt1, Cpd, Sparc, Fam111a, Psma6, Mmp2, Faap24, Map3k12, Zfp36l2, Msl2, Usf2, Rabl6, Marcks, Pdk4, Cdv3l1, Tsc22d4, Cxxc5, Grpel1, Tmem256, Ddx50, Gpx3, Lamp1, Phpt1, Cops9,
Phldb1, Ndufb5, Eef2, Ndufa5, Cog3, Use1, Gclm, Hspe1, Penk, Atp5f1a, Tacr1, Poglut3, Tmem14c, Hadh, Gpha2, Slco2b1, Hnrnpk, Furin, Myh9, Actn2, Hdac7, Pccb, Bola3, Rps19, Rxrg,
Npm1, Inhbe, Abi3bp, Fyco1, Cav1, Rps15, Dcn, Psmb3, Kcnt1, Ndufb7, Mcrip2, Tpm2, Trak1, Plec, Pklr, Nudt7, Rnaset2, Acadl, Psme1, Ndufa3, Ltbp4, Fmc1, Akr1b1, Psmc1, Comt,
Dhrs11, Ahdc1, Pdp1, Araf, Sdf4, Hrg, Rpsa, Nme2, Ccdc80, Slc7a12, Aoc3, Mef2a, Cdc42, Fth1, Ran, Ccnt2, Timm10, Hip1, Eif5b-ps1, Nrep
